Organism: Homo sapiens
Source: Harmonizome dataset Carcinogenome Chemical Perturbation Carcinogenicity Signatures
Set type: small molecule perturbation
Association: gene-small molecule perturbation associations by differential expression of gene following small molecule perturbation
Measurement: gene expression by L1000 assay

Increased expression (12):
- EDEM1 (ER degradation enhancing alpha-mannosidase like protein 1)
- EVL (Enah/Vasp-like)
- PPP1R13B (protein phosphatase 1 regulatory subunit 13B)
- AGR2 (anterior gradient 2, protein disulphide isomerase family member)
- GNAI1 (G protein subunit alpha i1)
- STAP2 (signal transducing adaptor family member 2)
- HBA1 (hemoglobin subunit alpha 1)
- PSMD10 (proteasome 26S subunit, non-ATPase 10)
- TIMM22 (translocase of inner mitochondrial membrane 22)
- INPP4B (inositol polyphosphate-4-phosphatase type II B)
- SATB1 (SATB homeobox 1)
- SYNGAP1 (synaptic Ras GTPase activating protein 1)

Decreased expression (26):
- COPS7A (COP9 signalosome subunit 7A)
- OXA1L (OXA1L mitochondrial inner membrane insertase)
- MSMO1 (methylsterol monooxygenase 1)
- HMG20B (high mobility group 20B)
- KIF14 (kinesin family member 14)
- KRT14 (keratin 14)
- VDAC1 (voltage dependent anion channel 1)
- LSM5 (LSM5 homolog, U6 small nuclear RNA and mRNA degradation associated)
- ARID4B (AT-rich interaction domain 4B)
- PIK3C2B (phosphatidylinositol-4-phosphate 3-kinase catalytic subunit type 2 beta)
- MTERF3 (mitochondrial transcription termination factor 3)
- USP5 (ubiquitin specific peptidase 5)
- SLC25A1 (solute carrier family 25 member 1)
- TLE5 (TLE family member 5, transcriptional modulator)
- MLF2 (myeloid leukemia factor 2)
- HMGCR (3-hydroxy-3-methylglutaryl-CoA reductase)
- ALDOC (aldolase, fructose-bisphosphate C)
- STRADA (STE20 related adaptor alpha)
- ATP5F1E (ATP synthase F1 subunit epsilon)
- SLC7A5 (solute carrier family 7 member 5)
- STXBP2 (syntaxin binding protein 2)
- DGCR6L (DiGeorge syndrome critical region gene 6 like)
- HMGCS1 (3-hydroxy-3-methylglutaryl-CoA synthase 1)
- OGDH (oxoglutarate dehydrogenase)
- RBM34 (RNA binding motif protein 34)
- PCYT2 (phosphate cytidylyltransferase 2, ethanolamine)

Set: CRCGN016_MCF10A.WT.HP_24H:C14
dieldrin 34.16 um perturbation at 24 h in MCF10A.WT.HP (Carcinogenome)
